Gene list: 7d PhB
Species: Rattus norvegicus
Database: Enrichr library TG GATES 2020
Set type: genes differentially expressed in rat or human cells and tissues after a compound
Resource: https://toxico.nibiohn.go.jp/english/

Genes (92):
- Abcc3 (ATP binding cassette subfamily C member 3)
- Abcc9 (ATP binding cassette subfamily C member 9)
- Abcg2 (ATP binding cassette subfamily G member 2)
- Acyp2 (acylphosphatase 2)
- Adgrg2 (adhesion G protein-coupled receptor G2)
- Akr1d1 (aldo-keto reductase family 1, member D1)
- Akr7a3 (aldo-keto reductase family 7 member A3)
- Aldh1a1 (aldehyde dehydrogenase 1 family, member A1)
- Aldh1a7 (aldehyde dehydrogenase family 1, subfamily A7)
- Aldh1b1 (aldehyde dehydrogenase 1 family, member B1)
- Anxa7 (annexin A7)
- Apoa4 (apolipoprotein A4)
- App (amyloid beta precursor protein)
- Bcl2l11 (Bcl2-like 11)
- Bhlhe40 (basic helix-loop-helix family, member e40)
- Ccnd1 (cyclin D1)
- Cd63 (Cd63 molecule)
- Chd1l (chromodomain helicase DNA binding protein 1-like)
- Cisd2 (CDGSH iron sulfur domain 2)
- Cldn10 (claudin 10)
- Clec2d2l2 (C-type lectin domain family 2 member D2 like 2)
- Cxcl9 (C-X-C motif chemokine ligand 9)
- Cyp2j4 (cytochrome P450, family 2, subfamily j, polypeptide 4)
- Cyp3a23-3a1 (cytochrome P450, family 3, subfamily a, polypeptide 23-polypeptide 1)
- Cyp4a1 (cytochrome P450, family 4, subfamily a, polypeptide 1)
- Cyp4a8 (cytochrome P450, family 4, subfamily a, polypeptide 8)
- Dab1 (DAB adaptor protein 1)
- Dusp6 (dual specificity phosphatase 6)
- Lbp (lipopolysaccharide binding protein)
- Eml4 (EMAP like 4)
- Enc1 (ectodermal-neural cortex 1)
- Ephx1 (epoxide hydrolase 1)
- Esr1 (estrogen receptor 1)
- Fam13c (family with sequence similarity 13, member C)
- Fbxl4 (F-box and leucine-rich repeat protein 4)
- Fgl1 (fibrinogen-like 1)
- Fmo5 (flavin containing dimethylaniline monoxygenase 5)
- Gabarapl1 (GABA type A receptor associated protein like 1)
- Gsr (glutathione-disulfide reductase)
- Gsta3 (glutathione S-transferase alpha 3)
- Gstm2 (glutathione S-transferase mu 2)
- Gstm3 (glutathione S-transferase mu 3)
- Gstt3 (glutathione S-transferase, theta 3)
- Hamp (hepcidin antimicrobial peptide)
- Hspb1 (heat shock protein family B (small) member 1)
- Il33 (interleukin 33)
- Ip6k2 (inositol hexakisphosphate kinase 2)
- Lgalsl (galectin-like)
- LILRB4A
- LOC102554398
- LOC134484068 (testis-specific gene A8 protein-like)
- Lox (lysyl oxidase)
- Lpin1 (lipin 1)
- Lyz2 (lysozyme 2)
- Me1 (malic enzyme 1)
- Mgst2 (microsomal glutathione S-transferase 2)
- Mnd1 (meiotic nuclear divisions 1)
- Mpzl2 (myelin protein zero-like 2)
- Mt2 (metallothionein 2)
- Mtmr7 (myotubularin related protein 7)
- Nek1 (NIMA-related kinase 1)
- Papss2 (3'-phosphoadenosine 5'-phosphosulfate synthase 2)
- Pcp4 (Purkinje cell protein 4)
- Per2 (period circadian regulator 2)
- Pklr (pyruvate kinase L/R)
- Plin2 (perilipin 2)
- Prkag2 (protein kinase AMP-activated non-catalytic subunit gamma 2)
- Prlr (prolactin receptor)
- Retreg1 (reticulophagy regulator 1)
- Rex1bd (required for excision 1-B domain containing)
- S100a9 (S100 calcium binding protein A9)
- Scd (stearoyl-CoA desaturase)
- Skil (SKI-like proto-oncogene)
- Slc13a4 (solute carrier family 13 member 4)
- Slc1a4 (solute carrier family 1 member 4)
- Slc25a25 (solute carrier family 25 member 25)
- Slc34a2 (solute carrier family 34 member 2)
- Ca1 (carbonic anhydrase 1)
- Slc6a6 (solute carrier family 6 member 6)
- Slco1a4 (solute carrier organic anion transporter family, member 1a4)
- Slco1a6 (solute carrier organic anion transporter family, member 1a6)
- Snx10 (sorting nexin 10)
- Spin2b (spindlin family member 2B)
- Srd5a1 (steroid 5 alpha-reductase 1)
- Ssx2ip (SSX family member 2 interacting protein)
- St6galnac4 (ST6 N-acetylgalactosaminide alpha-2,6-sialyltransferase 4)
- Tom1l2 (target of myb1 like 2 membrane trafficking protein)
- Tspyl4 (TSPY-like 4)
- Ugt2b1 (UDP glucuronosyltransferase 2 family, polypeptide B1)
- Ugt2b34l1 (UDP glucuronosyltransferase 2 family, polypeptide B34 like 1)
- Wfdc2 (WAP four-disulfide core domain 2)
- Zdhhc2 (zDHHC palmitoyltransferase 2)
